Organism: Homo sapiens
Source: CM4AI KOLF21J CRISPRi Gene Perturbation Atlas, Harmonizome

Up-regulated genes (215):
ABCC5, ABCC9, ACSL3, ACSM1, ADAM2, ADAM29, ADAMTSL2, AGK, AGTR1, AHSA1, AIFM3, ALPK2, AMPD2, ANGPTL6, APOA1, APOD, ARMC12, ARSK, ATP6V1G1, AZGP1, BHLHA15, BLNK, BPIFB1, C10orf105, C1orf141,
C22orf15, C5AR1, CADM1, CAMK2B, CASS4, CCDC83, CCR1, CD226, CD80, CDH17, CDH5, CDSN, CELF3, CEP295NL, CFAP184, CFAP54, CHADL, CHCT1, CHRFAM7A, CHRM3, CHRND, CIMIP7, CNIH2, COQ8B, CPLX1,
CSF1, CSN1S1, CSPG4, CTNS, CTRC, CXCL1, DDI1, DEFB134, DENND2B, DHX38, DNAH8, DNLZ, ECM1, EPB41L4A, ERVFRD-1, EXOSC8, EXTL1, FGF16, FKBP1C, FLCN, FOXA1, GAGE10, GARIN4, GDF7, GLYR1,
GNG11, GPR6, GRPEL1, GTF2A1L, GZMM, H1-6, HBA2, HEY1, HOXD11, HSF4, HSP90B1, HTRA4, ICAM4, IFNL4, IGFALS, IGIP, IHH, IHO1, IQCJ, KCNRG, KIF12, KIF24, KLF13, KLHDC7B, KLHL6,
KLLN, LBHD1, LDHAL6A, LMX1A, LPO, LRRC38, LY75, MAB21L1, MAGEA2, MAP3K6, MAP3K7CL, MFSD6L, MISP, MLANA, MMP20, MORF4L1, MORN5, MRPL21, MYH6, MYOM3, NETO2, NEUROD1, NKX3-1, NMBR, NOS3,
NPHS2, NPIPB15, NPPC, ODAM, OLFML1, OR13A1, OR2B6, OR2L5, PCDHA4, PCDHB10, PDCD10, PENK, PIGZ, PISD, PLEKHB1, PLGLB1, PNLIPRP2, PNMA6F, POC1B-DUSP6, POMC, PRAP1, PRR35, PRRT4, PRSS36, PRSS55,
PRTN3, PTGER2, RAVER1, RHCG, RHOXF2, RINL, RNASEL, RNF17, RP1, RS1, RUNX2, RXFP4, SAXO6, SEL1L2, SERPINB2, SFXN3, SIDT1, SLC22A16, SLC25A30, SLC26A9, SLC38A12, SLC47A2, SLC9A6, SLCO2B1, SMARCAL1,
SMYD1, SNTN, SOX1, SPATA6L, SPMIP7, SRRT, ST18, STARD3NL, STARD6, STX11, TACR1, TBC1D2, TEX13D, TEX52, THUMPD2, TM9SF3, TMEM144, TMEM184B, TNS4, TPRA1, TRAF3IP3, TRAPPC2B, TRHR, TRIM50, TRMT1,
TRPV3, TSGA13, TSHZ1, TSNAX, TTC12, TTC22, VAV1, VTN, WLS, WNT4, ZC3H11A, ZCCHC18, ZCCHC24, ZMIZ1, ZNF703

Silenced gene: WDR11
